Idoxuridine_MIA PaCa-2
Homo sapiens, Harmonizome dataset Tahoe Therapeutics Tahoe 100M Perturbation Atlas

Idoxuridine perturbation in MIA PaCa-2 cell line (Tahoe Therapeutics)

Set type: drug perturbation
Association: gene-drug perturbation associations by differential expression of gene following drug perturbation
Measurement: gene expression by RNA-seq

Increased expression (100):
- ERRFI1 (ERBB receptor feedback inhibitor 1)
- GAPDH (glyceraldehyde-3-phosphate dehydrogenase)
- TM4SF1 (transmembrane 4 L six family member 1)
- CAPRIN2 (caprin family member 2)
- POTEF (POTE ankyrin domain family member F)
- AHNAK (AHNAK nucleoprotein)
- UBC (ubiquitin C)
- VIM (vimentin)
- SLC4A7 (solute carrier family 4 member 7)
- LDHA (lactate dehydrogenase A)
- TXNRD1 (thioredoxin reductase 1)
- KMT2E (lysine methyltransferase 2E (inactive))
- DST (dystonin)
- SCD (stearoyl-CoA desaturase)
- APLP2 (amyloid beta precursor like protein 2)
- PABPC1 (poly(A) binding protein cytoplasmic 1)
- EREG (epiregulin)
- ITGB1 (integrin subunit beta 1)
- YWHAG (tyrosine 3-monooxygenase/tryptophan 5-monooxygenase activation protein gamma)
- PRELID2 (PRELI domain containing 2)
- PHLDA1 (pleckstrin homology like domain family A member 1)
- SDK1 (sidekick cell adhesion molecule 1)
- NFAT5 (nuclear factor of activated T cells 5)
- ADAM17 (ADAM metallopeptidase domain 17)
- YWHAZ (tyrosine 3-monooxygenase/tryptophan 5-monooxygenase activation protein zeta)
- BZW1 (basic leucine zipper and W2 domains 1)
- ATP2B4 (ATPase plasma membrane Ca2+ transporting 4)
- MACF1 (microtubule actin crosslinking factor 1)
- HLA-B (major histocompatibility complex, class I, B)
- SPAG9 (sperm associated antigen 9)
- SERPINE1 (serpin family E member 1)
- HSP90AB1 (heat shock protein 90 alpha family class B member 1)
- HSPA9 (heat shock protein family A (Hsp70) member 9)
- HOOK2 (hook microtubule tethering protein 2)
- DNAJC5 (DnaJ heat shock protein family (Hsp40) member C5)
- NIBAN2 (niban apoptosis regulator 2)
- TRIP12 (thyroid hormone receptor interactor 12)
- FTH1 (ferritin heavy chain 1)
- GPRC5A (G protein-coupled receptor class C group 5 member A)
- JUN (Jun proto-oncogene, AP-1 transcription factor subunit)
- JMJD1C (jumonji domain containing 1C)
- SRRM2 (serine/arginine repetitive matrix 2)
- RAPH1 (Ras association (RalGDS/AF-6) and pleckstrin homology domains 1)
- ANXA1 (annexin A1)
- UPP1 (uridine phosphorylase 1)
- NPM1 (nucleophosmin 1)
- KCNMA1 (potassium calcium-activated channel subfamily M alpha 1)
- USP9X (ubiquitin specific peptidase 9 X-linked)
- MYH9 (myosin heavy chain 9)
- BNIP3L (BCL2 interacting protein 3 like)
- ASAP1 (ArfGAP with SH3 domain, ankyrin repeat and PH domain 1)
- ZSWIM6 (zinc finger SWIM-type containing 6)
- EEF2 (eukaryotic translation elongation factor 2)
- EMP1 (epithelial membrane protein 1)
- WWTR1 (WW domain containing transcription regulator 1)
- GBE1 (1,4-alpha-glucan branching enzyme 1)
- RRM2 (ribonucleotide reductase regulatory subunit M2)
- GNAI3 (G protein subunit alpha i3)
- CXCL8 (C-X-C motif chemokine ligand 8)
- ANGPTL4 (angiopoietin like 4)
- EIF4A2 (eukaryotic translation initiation factor 4A2)
- YWHAQ (tyrosine 3-monooxygenase/tryptophan 5-monooxygenase activation protein theta)
- PYGL (glycogen phosphorylase L)
- ARRDC3 (arrestin domain containing 3)
- MCL1 (MCL1 apoptosis regulator, BCL2 family member)
- TPM3 (tropomyosin 3)
- PGK1 (phosphoglycerate kinase 1)
- USP12 (ubiquitin specific peptidase 12)
- CSNK1A1 (casein kinase 1 alpha 1)
- CORO1C (coronin 1C)
- ECE1 (endothelin converting enzyme 1)
- SPTAN1 (spectrin alpha, non-erythrocytic 1)
- LOXL2 (lysyl oxidase like 2)
- KDM4C (lysine demethylase 4C)
- UBR4 (ubiquitin protein ligase E3 component n-recognin 4)
- DIAPH1 (diaphanous related formin 1)
- ARFGEF3 (ARFGEF family member 3)
- PCBP2 (poly(rC) binding protein 2)
- RABGEF1 (RAB guanine nucleotide exchange factor 1)
- BIRC3 (baculoviral IAP repeat containing 3)
- RTN4 (reticulon 4)
- SHC1 (SHC adaptor protein 1)
- NAV2 (neuron navigator 2)
- SQSTM1 (sequestosome 1)
- UAP1 (UDP-N-acetylglucosamine pyrophosphorylase 1)
- DSCAM (DS cell adhesion molecule)
- AREG (amphiregulin)
- SDC4 (syndecan 4)
- FLNB (filamin B)
- ZEB1 (zinc finger E-box binding homeobox 1)
- SOD2 (superoxide dismutase 2)
- SMAD3 (SMAD family member 3)
- VCL (vinculin)
- MGAT5 (alpha-1,6-mannosylglycoprotein 6-beta-N-acetylglucosaminyltransferase)
- USP34 (ubiquitin specific peptidase 34)
- RFFL (ring finger and FYVE like domain containing E3 ubiquitin protein ligase)
- RASA2 (RAS p21 protein activator 2)
- DYNC1H1 (dynein cytoplasmic 1 heavy chain 1)
- RALGAPA2 (Ral GTPase activating protein catalytic subunit alpha 2)
- EZR (ezrin)

Decreased expression (100):
TMSB10, SEMA3A, TMSB4X, HSPA5, DLG1, FTL, SRGAP1, PTMA, CFAP299, TP63, IMMP2L, SMURF2, SEMA3C, DPYD, RPS8, EHBP1, RIGI, RPL35A, TANC2, ZC3HAV1, IL1RAPL1, RPL23, HSP90B1, EPHA4, GOLGA4,
RPS3, S100A9, CD44, IFIT2, RPL19, GNAS, HNRNPU, DDX60L, RPS29, RACK1, RPL36, SDCCAG8, STAT1, ANKHD1, TAS2R14, CALR, RPS6, TPI1, TTC28, EIF1, RPL37A, THOC2, RPL18, SYT1, FAF1,
EXOC4, SPATS2L, EPB41, RPL5, CADM2, NUCKS1, EFNA5, RPS19, PTPRF, ACACA, RPL28, RPL35, GPBP1, ADGRG6, HSP90AA1, ALDH7A1, BCAS3, THSD4, SMCHD1, TOP1, ZNF609, AMBRA1, SLC25A5, OAS2, TOMM20,
GARS1, TNRC6B, ZFR, MBTD1, RPL32, TTC3, GTF2I, HLCS, RPL13A, MAP3K14, CRIM1, BPTF, PHLDB2, HNRNPH1, RPLP2, RPS20, TFDP2, ADNP, DPH6, PATJ, ANKRD28, HDAC8, ARID4B, FNDC3B, BSG
